Silenced gene: ARHGAP35
Species: Homo sapiens
Database: CM4AI KOLF21J CRISPRi Gene Perturbation Atlas, Harmonizome

Up-regulated genes (244):
KCNK3 KIF4B P3H1 SPATA25 OR1L8 KCNA6 TMEM106C KRT28 RNF5 ZNF556 TMEM52 TPM1 MYL2 SH2D1B ASIC3 DAND5 PTH TMEM101 PCARE OTUD6A SLC22A24 STAP1 WEE2 TSBP1 DEPDC1
TBC1D21 ACTC1 AGPAT5 IRF7 CNTRL SRL INHBB NR1H4 DECR1 TNNI1 CA5A PCDHGA3 KCND3 TRIM7 TREML1 RCL1 CFHR4 FGF17 GML RGL3 C3AR1 FAM237A ABCD2 TRIML1 SEC22B
CASQ2 RHBDF2 FAM81B NFKBIE KLK12 FOXG1 SAPCD2 GTPBP8 IL7R COLQ TMEM141 LRRN4CL HSPA6 NKX6-2 GPR4 CFI HLA-DQA2 ST3GAL3 UBA7 KRTAP5-2 NME6 DEFB124 GPR17 FOXE3 GP2
SNAPC1 PGAM4 IL33 NUTM2B ERLN ADH1A SOX14 SPINK14 SNRPG NXPE4 MMP10 PCDHGB3 MYLK2 CNPY4 IL26 C1orf162 OR14J1 STK4 CHRNA2 CALD1 S100P ZNF713 MKNK2 CFAP276 DMRTB1
AQP6 R3HDML C10orf67 RPS21 UQCRFS1 ZNF226 UPK3BL1 CCNE2 PLSCR5 ANK3 SLC18A1 SPACA5 DMRTC1B RPS9 MAP2K2 FAM90A24 ADAMTS19 MOBP PNMA5 NIPAL4 DCTN3 IL22RA2 CIMIP3 TBATA RPS18
CTAGE4 ZNF385C BCO1 DNAAF1 ENO2 TMEM183A WFDC10A ALG13 PLA2G4D RIIAD1 RASAL3 ANKDD1A PRND NUPR1 SLC34A1 ANGPTL8 PDE4DIP LIMS3 PFDN2 STK17A CD300E ELOA2 PDK4 HLF ATP6V1G2
TNFRSF4 SEMA4C CFAP206 PHB2 GPR50 SNX5 HBB ELAPOR1 SLC6A17 SLC6A2 HBA1 SBSN SIX6 KBTBD6 CCL3L3 TRIM4 BMF LIPM LHB SULT1A4 ESS2 ALKBH7 FGF6 LRRC10B DEXI
CD5 MGAT4A DAPP1 TMCC2 OR6F1 PDCD6 PRR20G TLE7 CALHM2 MYH13 MALL ZNF516 TBC1D3I ASB15 CD46 WNT11 GRXCR2 PCDHGC3 VXN EEF1AKMT1 RNF10 MAP4K3 RPL10 PDILT ADRB3
TBC1D25 COPZ2 BICC1 IHO1 TIMP1 TRMT112 MBNL2 GAS2L1 DUXA LOC102724877 OR2A1 ELAVL4 XPNPEP2 BBS2 GPR37 IL18RAP CPLX4 AVPR1A OSCP1 CCL24 RPS12 SS18 OR5A1 CLEC4D WWTR1
PIH1D1 CFB IER3 PLA1A CCN2 TDRD6 RPL7A TREML2 CCDC141 ERGIC3 SSTR1 ANP32A SPATA31H1 MYO16 TMEM14B RASGRF2 GREM1 RAB20 SLC25A6
